Organism: Homo sapiens
Source: Harmonizome dataset LINCS L1000 CMAP Signatures of Differentially Expressed Genes for Small Molecules
Set type: small molecule perturbation
Association: gene-small molecule associations by differential expression of gene following small molecule perturbation
Measurement: gene expression by L1000 assay

Increased expression (242):
YME1L1, ANK3, RGS2, TXNIP, CEBPD, DHFR, PTP4A1, MAN1C1, HMGB3, OLFM1, COL3A1, IFIT1, ASS1, PBX1, PSMB9, ADGRG2, PCDH17, MOAP1, CDKN1A, SLC2A10, CYB561, RNF128, GSTM3, TTC3, DDIT4,
POSTN, CXADR, LY6E, AKR1C1, COL21A1, MEGF9, CHAC1, LAMA3, ABCC3, TM7SF2, TMSB15A, HNMT, PCLAF, ALDH3A2, A2M, SKAP2, PSPH, LDB2, DDX3Y, CNPY3, MAOA, SLC12A7, IFRD2, ETV1, ACACB,
IMPA2, SYNE2, NR4A2, PPL, ANXA4, RFX5, PRKAR2B, RADX, CAMKK2, ALDH6A1, PLAAT3, PLEKHJ1, PJA2, GRN, PHYH, KLF5, GABBR2, TRIM22, SCPEP1, PERP, ABAT, NUSAP1, GAS1, TMT1A, CDC20,
LGALS3BP, SEL1L3, CYRIA, ALDH7A1, IL6R, RAB13, SFN, GOLGA8H, PDE4DIP, SH3BP5, AKR1C2, CCR1, CDKN2C, H4C3, CLU, ATP6V1D, SCGB2A1, ATP2A2, S100A8, SLPI, ABCA1, EMP2, SLC47A1, FCGRT, NPY1R,
MYH10, VGLL4, MSRA, CTSK, SULT1A1, C2CD5, ASRGL1, ID1, BDH2, ETFB, TSC22D1, GBA3, FTH1, TLR4, TRIM2, RAMP1, FABP4, CPVL, SCG5, CD302, GASK1B, ASPM, AQP3, GNB5, HSD17B2,
COL4A5, LIG1, NFIB, HPGD, CES1, RARRES1, AZU1, LMO3, ST6GALNAC2, CD36, LITAF, N4BP2L1, PEG3, ETV5, TNFSF10, MCM3, RBP1, NR1H2, MPDZ, RPS4Y1, FBP1, IFI6, NPTX2, P4HTM, CAMK2N1,
CYFIP2, KYNU, CCNB2, STAT1, MT1F, ADD3, C14orf132, PIP5K1B, PSMB8, ABCA8, IFITM1, TOB1, PCP4, CBX6, LIMCH1, WDTC1, IFI27, SLC4A4, AREG, DPP4, ANP32E, DCLK1, GUSB, PAMR1, TFAP2A,
NID1, PRG2, SCNN1A, KAZN, ALDH5A1, QKI, STOM, RNASET2, 1060P11.3, IFIT3, RCBTB2, BST2, IFI44L, PSIP1, WARS1, CCNE2, PEG10, OSR2, MGP, KCNK3, RPS6KA5, TBC1D8, MTSS1, AKR1C3, ISYNA1,
GCH1, HOXA5, APOL1, DDX60, ISG15, DPYD, RBBP8, PHGDH, NEBL, PIK3R1, TUSC3, MOXD1, BCL6, ITPR3, PSD3, FBLN1, BTBD3, HMGN3, EPHX1, MMD, ERBB2, ECH1, PRTN3, CASP1, MICB,
PRKACB, AKR7A2, C1R, CADPS2, TMPO, CD9, S100A9, BEX1, BEX3, STON1, DHRS1, SELENOP, SNAP25, CPS1, SEPTIN10, CHGB, CHEK2

Decreased expression (275):
SMAD7, FGF13, PRSS23, TCN1, PYCR1, TAGLN2, DACT1, MAGEA6, MICALL1, CCN2, HOMER2, DOCK10, CD86, ADGRG1, GATM, KLF7, RASA1, FABP7, RIOX2, PLAT, SORL1, GGH, FOSL1, IGLV3-19, KRT6A,
TOX3, TLN1, TPM1, BZW2, KRT23, IGKV1-5, KPNA4, COL5A1, DHCR24, ABL1, ZYX, TBC1D4, SLC2A1, CARD10, HMGCS1, TUBB2A, KLF6, TF, RRAS2, HMOX1, FPGS, IDI1, COL9A3, IGFBP4, PGAM1,
ODC1, BHLHE40, RAD23B, PAICS, GLIPR1, ARHGDIB, AK4, TAF1D, CD24, NUAK1, TGFB1I1, TUBB6, RHOB, MEOX1, LMCD1, SEC61G, NSDHL, STC2, MYC, BNIP3, SPINK5, NRG1, MAP7D1, KRT6B, VOPP1,
ACTR2, TSPAN5, NME1, ALB, SEPTIN9, COL1A1, ENC1, VCL, PDAP1, MIR22HG, TIMP3, SUB1, CHD7, PRKAG2, SYBU, IER3, ELK3, CEMIP, KPNA3, PFKFB3, SLC16A1, TYMS, SMARCC1, NRN1, GRB10,
NCF2, LDLR, HAPLN1, LCN2, FASN, TRAF5, SLC4A1, ADAM12, ELL2, SERPINE1, IGHD, PRDX4, EGF, COMP, TNFRSF12A, TFF1, PHLDA1, CCL2, CCND2, ARHGDIA, CD99, DLK1, HMGCS2, ACTC1, RRS1,
MSMO1, CDV3, OXSR1, LOXL2, RGS4, CYP51A1, AUTS2, XIST, PHLDA2, NEDD9, LIMS1, TGM2, CAV1, ANXA5, PDGFC, CST1, IL32, SQLE, JMJD6, HMGCR, IGHM, MXRA7, MMP12, DDX21, XPO7,
PDGFA, PHB1, CKAP4, C6orf62, LSS, CRIM1, AIM2, EIF1AX, NRIP1, SEMA3C, VEGFA, MAGEA12, MAP7, UAP1, EIF4G1, ZNF185, SPTLC2, DPYSL3, MAPKAPK5, PAX5, THBS1, ME1, CDA, DUSP10, HOXC6,
RCAN1, LPIN1, PEA15, TNFRSF17, TUBB4B, MOK, IGFBP3, GPRC5A, DHCR7, F13A1, LAPTM5, GAL, ITGA5, FABP5, FHL1, EDN1, P4HA2, ALAS2, DNAJB1, TNC, TGFBI, MAGEA3, LOX, STK17A, ALCAM,
ANXA2, OXTR, TFF3, HOPX, TM4SF1, MGLL, DLX2, IGL, FGG, KLK6, MARCKS, PNO1, CDK6, CYTH1, INSIG1, SOX9, CD59, CAVIN1, ANXA6, MS4A1, TPM4, SLC7A6, CYP1A1, PDZK1IP1, JCHAIN,
MN1, CA1, GADD45B, ADM, HSPA8, SC5D, SINHCAF, PIP, STK10, CCDC86, SERPINA3, EMP1, RRP12, ORM1, CA12, MYB, ANXA2P2, ENO1, CDC42EP3, NKX3-1, KLF2, MSLN, SPHK1, BIK, SLC39A14,
INHBA, QPCT, PLEK2, CFLAR, ASNS, CNN3, SERPINB2, SCD, LEF1, CYB5R2, XBP1, ENG, FERMT2, EPHB2, RAB4A, TFAP2B, SLC38A1, SLC7A5, IGLJ3, EGLN3, FDFT1, BASP1, AZGP1, ETS1, YTHDF1

Set: BRD-K49328571_dasatinib_HA1E_24_h_3.33_um
